Gene list: Th1 T17 Cb839 Treatment GSE112244 1
Species: Mus musculus
Database: Enrichr library RNAseq Automatic GEO Signatures Mouse
Study: GSE112244
Set type: genes differentially expressed between conditions of a GEO RNA-seq study

Up-regulated or higher (250):
Aamdc, Abhd12, Abhd16a, Abi3, Acap3, Adam9, Adamts20, Adgrl1, Adora3, Afg1l, Aif1, Ak1, Aldh4a1, Ap1s2, Aph1b, Aqp9, Arhgap17, Arhgap33, Arl4a, Armc2, Arsb, Atxn10, B4galnt4, Bacc1, Bcl7a,
Bcs1l, Bin1, Cacnb4, Casp7, Cby1, Ccdc138, Ccdc77, Ccr8, Ccsap, Cd38, Cd68, Cdc42bpg, Cdkn1a, Cdkn2c, Celf5, Cenpt, Cep70, Cep89, Cfap36, Cfap46, Chd9, Cmklr1, Cnbd2, Cntrob, Cog6,
Col15a1, Col6a2, Coro6, Crip2, Ctc1, Ctxn1, Ahrr, Cyp1b1, Dcaf4, Dctn1, Dglucy, Dhdds, Dip2a, Drc1, Dsp, Dstn, Dyrk1b, Efnb2, Emp1, Eomes, Epcam, Erfe, Evpl, Exoc7, F11r,
Fam174b, Fam216a, Fam81a, Fbxo17, Fbxo25, Fbxo36, Fgf13, Flot1, Foxp3, Fstl3, Gata1, Gm10644, Gm15772, GM43796, Gm45208, Gne, Gng7, Gngt2, Gpr34, Gpsm2, Grhl3, Gstp1, Gtpbp1, H2az2, H2bc21,
Hdac6, Hemgn, Hint2, Hmces, Homer3, Ift140, Ift46, Il21r, Itga1, Itsn1, Ivd, Jam3, Jaml, Jup, Kazald1, Kif7, Lamp2, Lclat1, Lekr1, Lgals3, Lgals9, Lrig3, Lrrc28, Ly6g5b, Magi3,
Map7, Mapk3, Mapk9, Me3, Miga1, Mrnip, Psap, Mtrfr, Myo10, Myo5c, N4bp1, Naglu, Ndufa1, Notch3, Nphp1, Nphp4, Nqo1, Nupr1, Nxt2, Ociad2, Osm, Pafah2, Paqr4, Pdcl, Pdlim4,
Pdzd7, Perm1, Ggt1, Pgrmc1, Phlda3, Phldb2, Plekhg3, Plekhh3, Plxdc1, Plxnb1, Ppp1r3f, Ppp2r5b, Prkd3, Ptms, Ptp4a3, Ptpdc1, Ptprg, Qpctl, Rab40c, Rad51c, Rasgrp4, Rcan1, Recql, Rfx2, Rfx5,
Rgmb, Rgs12, Rilpl1, Rmnd5b, Rnase4, Rnf141, Rnf144b, RP23-354L15.1, RP23-74O12.6, Rtkn2, Rtn4rl1, Saxo6, Sbk1, Sclt1, Scml2, Scn4b, Sdk1, Senp8, Sesn2, Sir2l1, Slc25a25, Slc25a42, Smarca5-ps, Smim3, Smtn,
Snn, Soat1, Sox4, Spc25, Spin2c, Sptssa, St8sia1, Stag3, Steep1, Stx12, Stxbp5, Stxbp6, Sycp2l, Tafa3, Tceal9, Tedc2, Terb1, Tesk2, Tiparp, Tm2d2, Tmem158, Tmem273, Tnfrsf11a, Tpp1, Trgc2,
Trgc4, Trgv2, Trim36, Trp53inp2, Tsg101, Ttc41, Tubb3, Ube2a, Ubtd1, Ulk2, Vamp4, Vangl1, Vash1, Vezt, Vim, Wbp1, Wdpcp, Wdr6, Xndc1, Zbtb8a, Zcchc24, Zcwpw1, Zfand4, Zfp365, Zfp750

Down-regulated or lower (250):
1110032F04Rik, 9430038I01Rik, Abcb1b, Abcc1, Abcc3, Abhd17c, Aff3, Agpat2, Alg10, Alkbh1, Ammecr1l, Angptl4, Ar, Arfgef1, Ascc3, Atad2b, Atf3, Atmin, Atp13a3, Atxn7l3, AU019823, Babam2, Batf3, Bdp1, Btla,
C920009B18Rik, Calcrl, Ccdc40, Ccdc85b, Ccdc9, Ccm2, Ccny, Cd2, Cd200, Cd320, Cd6, Cdc73, Cdk9, Cdyl2, Celf1, Cenpb, Cep85l, Cfap91, Chd1, Chm, Cog2, Cpsf6, Crabp2, Crim1, Crybg3,
Csta2, Cyp2r1, Dcph1, Ddx23, Ddx39b, Dennd3, Dhps, Dhx36, Dpp4, Dr1, Dtwd1, Echdc1, Ecm2, Eif4ebp1, Eif5, Emilin1, Eml4, Enpp1, Fam117b, Fibp, Fiz1, Fosl2, Foxr1, Gcfc2, Gfi1,
Gfus, Gm10509, Gm11400, Gm11425, Gm13408, Gm13477, Gm15696, Gm29394, Gm5421, Gm9938, Gnpnat1, Gpat4, Gpr65, Grk5, Gxylt1, H2-Ob, H6pd, Haao, Hdac10, Hexim1, Hnrnpa0, Hsd17b7, Idh2, Ighm, Il2,
Il23r, Ino80, Insig1, Ints6, Isg20l2, Isy1, Itga3, Itga4, Itga7, Ivns1abp, Jade2, Kdm5c, Lactb2, Lamc1, Lats1, Lefty1, Llph-ps2, Lrrc42, Maml2, Man2a1, Mapk11, Mapk14, Marcksl1, Mcat, Med1,
Mettl26, Mfsd2a, Mia2, Mios, Mmp10, Mpzl2, Mri1, Mrps34, Msc, Myh11, N4bp2l2, Nap1l4, Ncln, Ndst1, Nrf1, Nfxl1, Nln, Myc, Notch2, Nvl, Odc1, Or13a27, Pank1, Parp3, Patz1,
Pck2, Pcyt2, Pde3b, Pdp2, Pdzk1ip1, Pear1, Pgm1, Pi4k2a, Pikfyve, Pla1a, Pla2g12a, Plekhj1, Polr3g, Pparg, Ppp4r2, Ppp4r3a, Prdm15, Prdx3, Prrc1, Ptges3l, Ptgr1, Qng1, Rab11fip1, Ralb, Rasa2,
Rbm26, Rbpj, Rpl12, Rps12, Rundc3b, Sars1, Sat1, Sav1, Sbno1, Scart2, Scd1, Selenop, Senp6, Setd5, Sfxn1, Sh2d1a, Shprh, Siral2, Slc25a1, Slc25a13, Slc35a1, Slc39a10, Slc39a7, Slc4a7, Slco3a1,
Slfn10, Smad3, Snap23, Sntb1, Socs6, Srsf6, Stra6, Stx6, Taf5l, Tamalin, Tars2, Tbc1d5, Tcf3, Tent5a, Tgif1, Tirap, Tmem164, Tmem185b, Tnfrsf22, Tnfrsf25, Traj2, Trav2, Trbj1-6, Trbv14, Trbv23,
Trbv29, Trbv31, Trib3, Trnt1, Trp53rkb, Ttpal, Ube2g2, Ube3a, Uri1, Usp24, Wdfy2, Wdr12, Wwp1, Xylt2, Zbed6, Zbtb11, Zc3h12c, Zc3h13, Zeb1, Zfp106, Zfp148, Zfp280b, Zfp783, Zranb2, Zscan12
